# LJP006 HA1E 24H-sirolimus-0.37

Organism: Homo sapiens
Source: Enrichr library LINCS L1000 Chem Pert
Set type: genes differentially expressed after treatment with a drug or compound
Resource: https://clue.io/

Up-regulated or higher (50):
AKR7A2, ASPN, BTG2, CALM1, CCL5, CDKN1A, CNN1, COL3A1, CRIP1, DSP, EAPP, EDN1, ELK3, FBN2, FCGRT, FOXN3, G0S2, GADD45B, GALC, GARRE1, GATA2, GSN, HLA-DQA1, ID1, ID3,
IL1B, IL2RG, INA, INHBA, KLF10, KLF11, KLF6, MEIS2, MYC, OPTN, PLN, POSTN, RARRES1, RGS4, RGS5, SELE, SERPINB2, SESN1, SFRP1, SLC27A3, SULF1, TCN1, TGIF1, TIMP3, TM9SF3

Down-regulated or lower (48):
SPAG4 TLR4 ABCC4 PPA1 SLC39A14 SACM1L SCGB1D2 PHGDH YARS1 PGM1 ACSL1 SCARB1 ASNS DDIT4 ADGRG1 ALDOC TMEM100 STC2 SCD HK2 BTBD3 SPON1 ADM TFRC PIR
PSPH CLU PRSS2 ARG2 DNAJA3 PLAAT3 PLIN2 NDRG1 GYG1 BNIP3 S100A10 PLOD2 TMT1A PGK1 TRIM2 EPS8 FAM13A DPP4 ATG3 ELOVL5 NPTX2 TARS1 TNC
